Gene set: Sulfatinib_A-427
Species: Homo sapiens
Database: Harmonizome dataset Tahoe Therapeutics Tahoe 100M Perturbation Atlas
Description: Sulfatinib perturbation in A-427 cell line (Tahoe Therapeutics)
Set type: drug perturbation
Association: gene-drug perturbation associations by differential expression of gene following drug perturbation
Measurement: gene expression by RNA-seq

Increased expression (100):
- PDE4D (phosphodiesterase 4D)
- SEMA3A (semaphorin 3A)
- NLGN1 (neuroligin 1)
- YAP1 (Yes1 associated transcriptional regulator)
- MMP12 (matrix metallopeptidase 12)
- NPM1 (nucleophosmin 1)
- ERBB4 (erb-b2 receptor tyrosine kinase 4)
- TENM3 (teneurin transmembrane protein 3)
- DCBLD2 (discoidin, CUB and LCCL domain containing 2)
- ITGB1 (integrin subunit beta 1)
- BIRC2 (baculoviral IAP repeat containing 2)
- PDGFC (platelet derived growth factor C)
- TMSB10 (thymosin beta 10)
- ALDH1A1 (aldehyde dehydrogenase 1 family member A1)
- DST (dystonin)
- LRRTM4 (leucine rich repeat transmembrane neuronal 4)
- TXNRD1 (thioredoxin reductase 1)
- HNRNPA2B1 (heterogeneous nuclear ribonucleoprotein A2/B1)
- ZBTB20 (zinc finger and BTB domain containing 20)
- TAS2R14 (taste 2 receptor member 14)
- HNRNPU (heterogeneous nuclear ribonucleoprotein U)
- ROBO2 (roundabout guidance receptor 2)
- ANKRD12 (ankyrin repeat domain 12)
- RPS19 (ribosomal protein S19)
- EPHA6 (EPH receptor A6)
- PDE4B (phosphodiesterase 4B)
- BIRC3 (baculoviral IAP repeat containing 3)
- CUBN (cubilin)
- LUC7L3 (LUC7 like 3 pre-mRNA splicing factor)
- ERRFI1 (ERBB receptor feedback inhibitor 1)
- RRM2 (ribonucleotide reductase regulatory subunit M2)
- DDX5 (DEAD-box helicase 5)
- AHNAK (AHNAK nucleoprotein)
- CNRIP1 (cannabinoid receptor interacting protein 1)
- MYL12A (myosin light chain 12A)
- PUM2 (pumilio RNA binding family member 2)
- MKI67 (marker of proliferation Ki-67)
- WWOX (WW domain containing oxidoreductase)
- EGLN1 (egl-9 family hypoxia inducible factor 1)
- NEK7 (NIMA related kinase 7)
- CRISPLD1 (cysteine rich secretory protein LCCL domain containing 1)
- CPOX (coproporphyrinogen oxidase)
- ECT2 (epithelial cell transforming 2)
- YBX1 (Y-box binding protein 1)
- ASPH (aspartate beta-hydroxylase)
- RPL9 (ribosomal protein L9)
- MTAP (methylthioadenosine phosphorylase)
- GASK1B (golgi associated kinase 1B)
- AKT3 (AKT serine/threonine kinase 3)
- RTN4 (reticulon 4)
- ATP11A (ATPase phospholipid transporting 11A)
- RPLP1 (ribosomal protein lateral stalk subunit P1)
- KDM3A (lysine demethylase 3A)
- PCDH7 (protocadherin 7)
- MDM2 (MDM2 proto-oncogene)
- CLTC (clathrin heavy chain)
- HNRNPH1 (heterogeneous nuclear ribonucleoprotein H1)
- RPS27A (ribosomal protein S27a)
- CANX (calnexin)
- SEMA3C (semaphorin 3C)
- YBX3 (Y-box binding protein 3)
- RPS12 (ribosomal protein S12)
- EEF1A1 (eukaryotic translation elongation factor 1 alpha 1)
- SMC4 (structural maintenance of chromosomes 4)
- HIVEP2 (HIVEP zinc finger 2)
- STAT1 (signal transducer and activator of transcription 1)
- HDAC9 (histone deacetylase 9)
- TNPO1 (transportin 1)
- RPS21 (ribosomal protein S21)
- GOLGB1 (golgin B1)
- MYL6 (myosin light chain 6)
- RACK1 (receptor for activated C kinase 1)
- ANKRD36 (ankyrin repeat domain 36)
- MSH6 (mutS homolog 6)
- IMMP2L (inner mitochondrial membrane peptidase subunit 2)
- SYNCRIP (synaptotagmin binding cytoplasmic RNA interacting protein)
- HSP90B1 (heat shock protein 90 beta family member 1)
- EIF4G2 (eukaryotic translation initiation factor 4 gamma 2)
- ITGBL1 (integrin subunit beta like 1)
- RPS6 (ribosomal protein S6)
- SMCHD1 (structural maintenance of chromosomes flexible hinge domain containing 1)
- PPP6R3 (protein phosphatase 6 regulatory subunit 3)
- MED13L (mediator complex subunit 13L)
- EPHA5 (EPH receptor A5)
- ANKRD28 (ankyrin repeat domain 28)
- SPTBN1 (spectrin beta, non-erythrocytic 1)
- RPS23 (ribosomal protein S23)
- CLNS1A (chloride nucleotide-sensitive channel 1A)
- NFE2L2 (NFE2 like bZIP transcription factor 2)
- NEGR1 (neuronal growth regulator 1)
- CCSER1 (coiled-coil serine rich protein 1)
- RPL19 (ribosomal protein L19)
- CCNL1 (cyclin L1)
- HSP90AB1 (heat shock protein 90 alpha family class B member 1)
- RPL23 (ribosomal protein L23)
- HSPA8 (heat shock protein family A (Hsp70) member 8)
- NBAS (NBAS subunit of NRZ tethering complex)
- ETNK1 (ethanolamine kinase 1)
- RPL4 (ribosomal protein L4)
- RPL11 (ribosomal protein L11)

Decreased expression (100):
- VIM (vimentin)
- GAPDH (glyceraldehyde-3-phosphate dehydrogenase)
- PABPC1 (poly(A) binding protein cytoplasmic 1)
- SLC2A3 (solute carrier family 2 member 3)
- BIRC6 (baculoviral IAP repeat containing 6)
- HMGA1 (high mobility group AT-hook 1)
- TPI1 (triosephosphate isomerase 1)
- S100A6 (S100 calcium binding protein A6)
- CSNK1A1 (casein kinase 1 alpha 1)
- DKK1 (dickkopf Wnt signaling pathway inhibitor 1)
- PHLDA1 (pleckstrin homology like domain family A member 1)
- HSPB1 (heat shock protein family B (small) member 1)
- SRGAP1 (SLIT-ROBO Rho GTPase activating protein 1)
- PFN1 (profilin 1)
- SLC38A1 (solute carrier family 38 member 1)
- ERO1A (endoplasmic reticulum oxidoreductase 1 alpha)
- EHBP1 (EH domain binding protein 1)
- USP34 (ubiquitin specific peptidase 34)
- P4HA1 (prolyl 4-hydroxylase subunit alpha 1)
- SMURF2 (SMAD specific E3 ubiquitin protein ligase 2)
- RERE (arginine-glutamic acid dipeptide repeats)
- DIP2B (DIP2 acetate--CoA ligase B (putative))
- MAP1LC3B (microtubule associated protein 1 light chain 3 beta)
- TUBA1B (tubulin alpha 1b)
- PTMA (prothymosin alpha)
- PTGES3 (prostaglandin E synthase 3)
- VDAC1 (voltage dependent anion channel 1)
- CARD16 (caspase recruitment domain family member 16)
- SCD (stearoyl-CoA desaturase)
- RAB7A (RAB7A, member RAS oncogene family)
- ACTG1 (actin gamma 1)
- MYL12B (myosin light chain 12B)
- RASAL2 (RAS protein activator like 2)
- SERPINB2 (serpin family B member 2)
- NF1 (neurofibromin 1)
- TMEM123 (transmembrane protein 123)
- DDIT3 (DNA damage inducible transcript 3)
- GCG (glucagon)
- EGR1 (early growth response 1)
- RBPJ (recombination signal binding protein for immunoglobulin kappa J region)
- ATXN2 (ataxin 2)
- VPS8 (VPS8 subunit of CORVET complex)
- MTREX (Mtr4 exosome RNA helicase)
- AKAP12 (A-kinase anchoring protein 12)
- CLDN1 (claudin 1)
- AREG (amphiregulin)
- EIF4G3 (eukaryotic translation initiation factor 4 gamma 3)
- UBE4B (ubiquitination factor E4B)
- KDM2A (lysine demethylase 2A)
- TMEM47 (transmembrane protein 47)
- EGFR (epidermal growth factor receptor)
- OSBPL8 (oxysterol binding protein like 8)
- TANC2 (tetratricopeptide repeat, ankyrin repeat and coiled-coil containing 2)
- HSPA9 (heat shock protein family A (Hsp70) member 9)
- REV3L (REV3 like, DNA directed polymerase zeta catalytic subunit)
- TSPAN5 (tetraspanin 5)
- TOMM20 (translocase of outer mitochondrial membrane 20)
- HMGA2 (high mobility group AT-hook 2)
- KSR2 (kinase suppressor of ras 2)
- CCT4 (chaperonin containing TCP1 subunit 4)
- STARD4 (StAR related lipid transfer domain containing 4)
- SESN2 (sestrin 2)
- NAP1L1 (nucleosome assembly protein 1 like 1)
- SSH2 (slingshot protein phosphatase 2)
- AARS1 (alanyl-tRNA synthetase 1)
- PACS1 (phosphofurin acidic cluster sorting protein 1)
- UAP1 (UDP-N-acetylglucosamine pyrophosphorylase 1)
- SLC7A11 (solute carrier family 7 member 11)
- NUCKS1 (nuclear casein kinase and cyclin dependent kinase substrate 1)
- PKM (pyruvate kinase M1/2)
- P4HB (prolyl 4-hydroxylase subunit beta)
- RAP1GDS1 (Rap1 GTPase-GDP dissociation stimulator 1)
- FAM162A (family with sequence similarity 162 member A)
- VAT1 (vesicle amine transport 1)
- AP3S1 (adaptor related protein complex 3 subunit sigma 1)
- TM9SF4 (transmembrane 9 superfamily member 4)
- IGF2BP3 (insulin like growth factor 2 mRNA binding protein 3)
- SETD2 (SET domain containing 2, histone lysine methyltransferase)
- PIK3C2A (phosphatidylinositol-4-phosphate 3-kinase catalytic subunit type 2 alpha)
- RHOA (ras homolog family member A)
- THSD4 (thrombospondin type 1 domain containing 4)
- GPHN (gephyrin)
- S100A11 (S100 calcium binding protein A11)
- WWC1 (WW and C2 domain containing 1)
- CAMK2D (calcium/calmodulin dependent protein kinase II delta)
- S100A10 (S100 calcium binding protein A10)
- BRI3BP (BRI3 binding protein)
- TPM4 (tropomyosin 4)
- EEF2 (eukaryotic translation elongation factor 2)
- EIF2AK1 (eukaryotic translation initiation factor 2 alpha kinase 1)
- PPM1D (protein phosphatase, Mg2+/Mn2+ dependent 1D)
- H1-0 (H1.0 linker histone)
- SPAG9 (sperm associated antigen 9)
- MLF2 (myeloid leukemia factor 2)
- SLC39A11 (solute carrier family 39 member 11)
- ASAP1 (ArfGAP with SH3 domain, ankyrin repeat and PH domain 1)
- BMPR2 (bone morphogenetic protein receptor type 2)
- PA2G4 (proliferation-associated 2G4)
- GNPDA1 (glucosamine-6-phosphate deaminase 1)
- SPTSSA (serine palmitoyltransferase small subunit A)
